etanercept DB00005 human GSE11903 sample 2606
Homo sapiens, Enrichr library Drug Perturbations from GEO

Study: GSE11903
Set type: genes differentially expressed after treatment with a drug or compound
Resource: http://www.ncbi.nlm.nih.gov/geo/

Up-regulated or higher (380):
PDK4, PLP1, BCAR3, TSPAN8, ADAMTS5, LCP1, CLIC2, RBP4, PLIN1, PLD3, ARSF, HOXA5, IL1R2, SERPING1, EFHD1, CPZ, RAB3D, GALNT7, CD2, CP, PAPSS2, SLA, MS4A4A, BST2, PSPC1,
HLA-DQB2, OGN, MARCO, AGTR1, RPS4Y1, SFRP4, TNS3, PRKCQ, ZNF432, HBB, MNDA, NCALD, ENTPD6, KRT19, ANKMY2, PRKCB, SLC16A6, MAGEH1, ADIPOQ, SIGLEC1, ACTA1, CLDN10, ABHD10, CFH, XPO7,
MMP12, MEST, HLA-DMA, DLST, FST, PEX26, FABP4, SLC2A10, LRRC17, SCEL, IGHG2, EFEMP2, RASA4, ST3GAL5, HLA-DPA1, FCGR3A, PRF1, HCLS1, S100PBP, OPN3, GABARAPL1, MCTP2, SCNN1B, CTSF, ZNF204P,
PER1, HLA-DMB, CALM3, SIRAL2, ATP12A, MYLIP, IFI44, SNORA21, CD1A, LAMA3, ABCA6, CPVL, ZNF652, NES, PLAAT3, KLRB1, IRX5, IRF8, DOCK4, WDR19, FGL2, IGLV1-44, CLEC10A, LDB2, ACSL3,
TEFM, GIMAP4, ADRA2A, ALOX5AP, MMP9, ZNF43, RNF125, ISLR, COX7A1, TBC1D15, CD1E, ZNF112, WDR7, NUAK1, RAB20, GHR, PTPRC, TIMP4, RGL1, ZIC1, IL10RA, MCM10, ANOS1, GPRC5A, NEAT1,
KLF7, ADAMDEC1, ADH1B, SCRN1, CLEC5A, CD48, H2AC6, CRISP3, TRIL, HLA-DPB1, HBA1, TLR5, RARRES1, CCL18, DEPTOR, AMT, CARM1, HLA-DQB1, CD207, TRMT2B, IQGAP2, ABLIM3, HLA-DRB4, FOLR2, TRBC2,
C2CD2, ANKH, CD53, ABHD17B, NPY1R, CYAT1, DPP4, CD1C, ALDH1A1, MEN1, COLEC12, HLTF, SSR3, GSAP, PIK3IP1, PMS2P5, GAA, ARMCX2, FTH1, IFFO1, PCSK1N, JCHAIN, LPXN, HLA-DQA1, ADA2,
GREM1, PON3, RUNX3, REN, CCNG2, ASPA, FCGR2B, CCL8, DCLK1, GMFG, GABBR1, WIF1, FCGR3B, IGLC7, PIGP, MS4A6A, TIMP2, CTSZ, NPTX2, LAIR2, PLA2G7, CCL13, SGCE, SOSTDC1, LIPT1,
TYROBP, RNASE6, CLEC4A, CTAGE8, SETBP1, ARHGEF16, ANXA9, TRBC1, SLIT2, CD3D, CLDN8, CTSK, OMD, TMEM176B, MEIS1, ID2B, MRC1, LGALS2, PRKAR2B, LTB, CPA3, ACVR2A, RBM41, NAV2, DOCK2,
CLU, SOD3, RARRES2, SPOCK1, KLHL27, VNN1, ERMP1, CCDC69, LSP1, DHRS9, RHOBTB1, BTN3A2, EN1, SLC15A3, CAPN3, EVI2A, KDM5D, RTN1, CCL5, CXCR4, TRIP13, TPSB2, EPB41L2, GK, TMEM80,
PCK1, USP9Y, RAI14, MMP3, ZNF302, GSTM5, GABRP, FAM13A, POLI, FUCA1, SOBP, VEGFB, BTK, MMP27, CTSS, SPATA20, ZBED2, LOC100133583, CCR5, GNAI2, ACP2, CX3CR1, MFAP2, TLR1, HCK,
FCGBP, LY96, AIF1, HLA-DOB, ATF3, MMD, ITGB2, APLNR, NLRP2, S100B, RPAIN, TREX2, ASB7, TMEM176A, LPL, C1QA, HPS5, RGS13, NDRG4, TRMT1L, MMP10, RSAD2, C3orf52, LAPTM5, MCOLN3,
ATM, SH2B3, IL7R, FCER1A, HOXC6, TMCC1, ITK, SCD, NPL, SCAMP4, TMEM183A, IGF1, CD52, PMAIP1, ZNF281, PDGFRL, SH2D4A, KCTD7, SLC38A6, TNS2, SSPN, XDH, ABCA11P, TMEM268, MLPH,
FYB1, RAC2, LYVE1, DHRS11, HERC5, IL13RA2, BEX4, SLC46A3, SLC29A1, PPP1R1A, WDR6, LCK, APOD, ERAP2, BIRC3, CES1, PTGDS, MME, SLC16A10, FCER1G, CDC45, SCAPER, C1orf115, ENTPD1, LMAN2L,
IL2RB, CD1B, SP140L, CIDEC, HOXA10, F10, HYAL4, SLAMF8, SMCO4, CD163, BHLHE41, EIF1AY, CTSO, ZNF573, RCAN2, MSL2, CCN5, GLIPR1, EVI2B, C3, LST1, NID1, FAM117A, MAZ, AMY2B,
HLA-DRA, ISG15, C1QB, ATP6V0E2, LPAR3

Down-regulated or lower (220):
PLA2G3, KRTAP1-1, CHN1, TOP2A, SPIN1, PTGS2, NAB1, P2RY1, KRT33B, AURKB, CXCL11, VCAN, FOS, FILIP1L, DDX43, KRTAP9-9, HOOK1, CYP24A1, SELE, FGFBP1, SDC4, ALDH1A3, STEAP1, CCL20, BDKRB2,
PLA2G2A, BPGM, CHSY1, ASPN, FPR1, CXCL1, PLAAT1, KIF11, DENND4A, AMIGO2, RRM2, LY6G6D, CCN2, LARP4, PDK1, KRT85, ADRA2C, DUSP6, CCL27, ACKR3, NCAPG, XIST, HTR3A, ACADSB, LRP8,
HSD11B1, HS3ST3A1, MAD2L1, NMU, GJB5, MT1X, DUSP4, ITGA7, HAS2, WFDC1, COMP, SPHK1, HSPA2, TK1, HYAL1, KCNJ18, IL1B, NUSAP1, SPRR3, ALDH3A1, SLC27A6, DDAH1, BDKRB1, PAK6, NDC80,
KRT2, KRT33A, AVEN, EPHA2, ITGBL1, KRT34, KRTAP5-8, FOSL1, BCL2A1, SERPINB1, SLC6A14, SAA2, KRT75, PRSS53, HIPK3, ASPM, KIF14, CCZ1B, FOSB, NR4A2, CSN1S1, ADAMTS1, CRY1, CCNA2, KRT81,
ODC1, KCNS3, TUBB2A, NAA15, BCHE, GIPC2, INA, CA2, PLA2G12A, KRTAP1-3, NDC1, LY6D, PBK, CD69, TPPP3, TFAP2C, CRIP2, ZNF165, MELK, STON1, LINS1, AADAC, ZBTB3, LOC100509764, BCOR,
KIF20A, RRS1, YAF2, PLAUR, CCL4, ANGPTL4, KRT16, BUB1B, GSTT1, MPZL2, DLGAP5, EZH2, DKK2, SLC23A2, ECT2, PRC1, POMZP3, GALNT6, ADORA2B, CDKN3, IL1RN, IER3, SCRG1, KCTD20, TCHH,
DBF4, MRTO4, AQP3, STX11, NEK2, SLC2A14, TMA16, PATJ, MT2A, IPO4, TMEM160, S100A3, CCNB1, HMBS, AURKA, NELL2, ACSBG1, IL19, AQP9, CXCL8, CDK1, HYMAI, UPK1A, TNFRSF12A, CH25H,
TNFAIP6, VGLL3, PIGL, NR4A1, PTX3, SLC2A3, KIF18B, HOMER1, KCNJ15, METTL1, KRTAP2-4, CHD1, PRSS23, LOC100506935, GTF3C4, FLRT3, SLURP1, CCL21, DIRAS3, MT1M, GAL, GPATCH2, UGT1A8, ENTREP1, CYP1A1,
ASNS, GLDC, KRTAP4-7, FAR2, FRY, PCOLCE2, CDC20, NPEPPS, PUS3, STEAP4, BNC1, FBXO2, EIF2S3, TNC, MFAP5, APOBEC3A, LRRC15, KRT9, CMAHP, DSC2
